CPC008 A375 6H-BRD-K48654774-10.0
Homo sapiens, Enrichr library LINCS L1000 Chem Pert

Set type: genes differentially expressed after treatment with a drug or compound
Resource: https://clue.io/

Up-regulated or higher (34):
MELK ERAP1 CENPN GATA3 ANKRD12 IFT74 IL16 DCSTAMP BCAT2 ZNF329 LAX1 ADRA1A ITGB4 NAV2 LPCAT4 PTPRF CLEC1B RARB ALDOA IFT122 DNAH3 FBXO11 ATP6V0A1 ACAA2 RACK1
ATP6V0E1 ALDH9A1 COPS8 CNOT3 IFI44L CNOT8 AURKA AKAP13 AFF1

Down-regulated or lower (14):
SOX11 ASPH MAN2B1 TOP2A RADX PLXNA1 NQO2 RPL18 FHL2 ADGRE5 CALU DNAH9 EAF2 CNOT6
